GSE112213 LdlrKO Mm Macrophage
Homo sapiens, Enrichr library Diabetes Perturbations GEO 2022

Study: GSE112213
Set type: genes differentially expressed in disease samples or models against controls
Resource: https://appyters.maayanlab.cloud/#/Gene_Expression_T2D_Signatures

Up-regulated or higher (184):
A3GALT2, ACAN, ACSM3, ACTL7A, ACY3, ADAM11, ADAMTS17, ADPRHL1, ADRA1D, ALDH1A2, ALDH5A1, ARG1, ASB14, ATP6V1B1, BMP2, BMP5, CCDC146, CD207, CEACAM18, CENPH, CHSY3, CLDN23, CLSTN3, CPLX2, CRTAM,
CSPG5, CX3CR1, CXCL1, CXCL2, CYB561, CYP17A1, DACT1, DES, DLG2, DMKN, DUSP1, DUSP5, ECM2, EFCAB11, EGFL6, EIF4EBP3, ELF3, EPS8L3, ESPNL, F2RL3, FAM124A, FAM221B, FAM227B, FAM78B, FAT3,
FGF23, FGF6, FLG, FLRT3, FOXC2, FOXF1, FOXJ1, FSCN2, FZD1, GABRB1, GABRG1, GCNT4, GFI1B, GNG4, GPR3, GPR37L1, GPR75, GREM2, GRIN2C, GRIN3A, HAAO, HEATR4, HPDL, HSBP1L1, HSD11B1,
HSD17B13, ICAM4, ICOS, IFNK, IL11, IL6, INSRR, IQCK, JAM3, KBTBD12, KCNMB3, KCNN2, KLF17, KLHDC9, LANCL3, LCT, LILRA5, LIPC, LPAR4, LPIN3, LRP2BP, LRR1, LRRTM4, MADCAM1, MAP3K13,
MASP2, MCTP2, MGAT3, MN1, MS4A3, MUC5B, MYBPC3, MYCL, NIPAL1, NKX6-2, NPB, NPNT, NR4A2, NXPH3, OPN1SW, ORM2, P2RY10, PAPLN, PCDHA9, PCDHGA2, PDE3B, PDE4D, PDZD2, PDZK1, PLLP,
PPM1N, PPP1R26, PRR22, PRSS23, PRTG, QRFP, RAB25, RASD2, RASSF6, REEP2, RET, RGCC, RNF223, RSPH4A, RTN4R, S100A7A, SERPINE3, SERPINF2, SHCBP1L, SIX6, SLC15A5, SLC17A7, SLC26A8, SLC30A8, SLC38A8,
SLC5A11, SLC6A4, SLC9A3, SMTNL1, SOCS3, SPATA21, SPTA1, SRCIN1, STC2, STMN4, SYT17, SYTL1, SYTL3, THBS1, TKTL1, TMEM102, TMEM132D, TMEM163, TMEM184A, TMEM26, TNFRSF9, TNNT1, TPH1, TRIB1, TRPC1,
TTC9, TYR, UBTFL1, UGT1A5, VSTM5, WDR54, WNT3, ZBTB32, ZIC5
